Gene list: CRCGN017_MCF10A.WT.HP_24H:J09
Species: Homo sapiens
Database: Harmonizome dataset Carcinogenome Chemical Perturbation Carcinogenicity Signatures
Description: oxytetracycline.hcl 11.09 um perturbation at 24 h in MCF10A.WT.HP (Carcinogenome)
Set type: small molecule perturbation
Association: gene-small molecule perturbation associations by differential expression of gene following small molecule perturbation
Measurement: gene expression by L1000 assay

Increased expression (23):
- SNAP25 (synaptosome associated protein 25)
- PTGS2 (prostaglandin-endoperoxide synthase 2)
- SLC37A4 (solute carrier family 37 member 4)
- PRR7 (proline rich 7, synaptic)
- FGFR4 (fibroblast growth factor receptor 4)
- WFS1 (wolframin ER transmembrane glycoprotein)
- GPER1 (G protein-coupled estrogen receptor 1)
- KDM5A (lysine demethylase 5A)
- ANO10 (anoctamin 10)
- METRN (meteorin, glial cell differentiation regulator)
- NOSIP (nitric oxide synthase interacting protein)
- SLC25A14 (solute carrier family 25 member 14)
- CNRIP1 (cannabinoid receptor interacting protein 1)
- WIF1 (Wnt inhibitory factor 1)
- GRIA2 (glutamate ionotropic receptor AMPA type subunit 2)
- PLSCR1 (phospholipid scramblase 1)
- ACKR1 (atypical chemokine receptor 1 (Duffy blood group))
- ZBTB35 (zinc finger and BTB domain containing 35)
- CCNF (cyclin F)
- CARTPT (CART prepropeptide)
- FKBPL (FKBP prolyl isomerase like)
- PITPNC1 (phosphatidylinositol transfer protein cytoplasmic 1)
- ZNF148 (zinc finger protein 148)

Decreased expression (26):
- SGK1 (serum/glucocorticoid regulated kinase 1)
- KRT14 (keratin 14)
- DERA (deoxyribose-phosphate aldolase)
- SLC2A6 (solute carrier family 2 member 6)
- OXA1L (OXA1L mitochondrial inner membrane insertase)
- PRPF4 (pre-mRNA splicing tri-snRNP complex factor PRPF4)
- CTNND1 (catenin delta 1)
- PSMB8 (proteasome 20S subunit beta 8)
- SMC1A (structural maintenance of chromosomes 1A)
- HS2ST1 (heparan sulfate 2-O-sulfotransferase 1)
- UBA1 (ubiquitin like modifier activating enzyme 1)
- MSN (moesin)
- ACAA1 (acetyl-CoA acyltransferase 1)
- PUDP (pseudouridine 5'-phosphatase)
- FOS (Fos proto-oncogene, AP-1 transcription factor subunit)
- SPRED2 (sprouty related EVH1 domain containing 2)
- DCUN1D2 (defective in cullin neddylation 1 domain containing 2)
- ZFYVE16 (zinc finger FYVE-type containing 16)
- KDM5C (lysine demethylase 5C)
- NANOS3 (nanos C2HC-type zinc finger 3)
- TBC1D8 (TBC1 domain family member 8)
- PLS3 (plastin 3)
- NRXN2 (neurexin 2)
- NPAS2 (neuronal PAS domain protein 2)
- MAP4K4 (mitogen-activated protein kinase kinase kinase kinase 4)
- WASHC4 (WASH complex subunit 4)
